Organism: Homo sapiens
Source: Harmonizome dataset LINCS L1000 CMAP CRISPR Knockout Consensus Signatures
Set type: gene perturbation
Association: gene-gene associations by differential expression of gene A following perturbation of gene B
Measurement: gene expression by L1000 assay

Increased expression (250):
XIC SNAP25 AKR1B10 CHGB MGLL LGALS3BP MX1 ZNF589 DAPK1 DMD TUFT1 MYBPC1 AMIGO2 ENC1 SOX4 TSC22D2 DUSP5 IRS1 CEACAM6 PLK2 SULT1C2 PCSK5 RBPMS CAV1 ACTG2
HSPB8 IFI44L FHL1 MACF1 ACSL1 TENT5A FILIP1L L1CAM SYT1 PHACTR2 ABCC3 ZMAT3 RAB11FIP1 HSD17B2 NRCAM GSDME TNNC1 FNDC3B G0S2 ABCA1 GLS ANO1 SMAD3 MFAP5 PFKFB3
CKM DNAJB6 CEBPB ADGRL2 REEP1 SAMD4A SMC1A TGFBR3 IGF2BP3 TTN MKNK2 GSN OLFML2A KRT7 MYH11 PLXNB2 GPX3 TMCC1 CES1 ZBTB38 FHL2 IGF2R ACTC1 CDV3 DST
NIBAN1 USP9X NOTCH2NLA CDA TNFRSF21 GBP2 DDX3X MN1 ISG15 IRS2 MAN2A1 TFF2 COL14A1 AGR2 SPTBN1 DENND4C EGR2 CADM1 OSMR KMT5B COPA AMOTL2 ARL14 MIR22HG GATA6
RTN2 MX2 HSPH1 IER5 INA KLHL41 RBMS1 SEMA3C RBM26 YTHDF1 PDZD2 PPL DES OGN IFI27 TRIB3 LPP MYRF CRYBG3 PBX3 DYNLL1 PDLIM5 LMO3 SETBP1 CHP1
MPDZ MAP4K4 CUX1 EIF5 SPATS2L ECM1 GUSBP3 TM4SF4 TACC1 NEAT1 EPHA2 CARD10 KDM5A DKK1 PRRC2C SLN TGM2 GCNT3 CASQ2 PNMA2 TUBA4A JAM2 SPINK1 DUSP4 FRY
DNAJA3 ADCY9 CTSE ZMIZ1 KCNN4 CAV2 IGF1 COL4A2 RHOBTB3 RNF128 CAVIN1 AP3D1 ACTA1 ADAMTS5 CDK17 AP1S2 SLC38A1 AKR1C3 HMOX1 OAS3 VCL LDB3 ITM2A NLRP2 PLAU
SORBS1 ATP2A2 TNS3 NMNAT2 MYL2 LAMA3 FXYD6 FBXL12 ZEB2 PELI1 PAM KPNB1 PIEZO2 DIO2 CDCP1 RNPS1 SLC12A2 LIPG ITGA3 SLC39A14 PFKP PIM1 SLC7A1 KDM6A KLF6
EGR1 HECA NEFM PHLDA1 JMJD6 PPP1R3C MEF2C SETD2 DUSP6 LITAF TAOK3 SEMA6A KAT6A ZNHIT6 ITGB4 TNFSF10 RDX PTGIS ELF4 ANXA10 PLIN2 INPP4B ENPP1 CFH CSRP3
BCL3 NID1 LAMC2 TRIO SPEN TRAM2 CDC42EP3 FBP1 CANT1 SEC16A HTR2B EPB41L3 AHR EDNRA HEATR1 PTHLH SETD5 PDE4DIP LRRFIP1 LAMB1 AKR1C2 ABCC1 AKAP12 OAS1 MICAL2

Decreased expression (249):
RPS4Y1, IGFBP2, LTF, HLA-DQA1, JCHAIN, SRGN, PRKAR2B, MAGEA3, SKIC8, PPBP, SELENBP1, EIF1AY, CSTA, CA12, CRABP2, PRDX2, KRT15, TMEM14B, ALAS2, OLFM4, CIAO3, EAPP, H2AC25, STEAP1, TACSTD2,
VCAM1, APOBEC3B, ID3, PF4, SLC4A1, MLF1, KRT19, DNAJC12, SPTSSA, LYRM4, ECI2, DAXX, SPON1, SIRT3, S100A8, MMP9, LXN, CA2, ACSM3, S100A9, MSMO1, BBOX1, CLC, PRAME, HBD,
IFITM2, NQO1, ITM2C, SYNE3, AHSP, CHMP6, MSMB, KRT5, LCN2, MYCL, TMEM14A, ARL3, PSME1, HSBP1, CLCA1, DCK, PLGRKT, PFDN5, LSM2, CDC42, CDH1, KDM5D, RNF5, RCN2, IMPA2,
DDAH2, WFDC2, TPRKB, ITGAE, NPC2, RASGRP1, HBZ, CPA3, MRPS16, CLDN3, PCCA, CRYL1, SNHG32, PRR7, IFITM3, ASB13, DHCR24, LTBP1, SCGB2A1, ADI1, ALDH5A1, LEF1, HBB, H1-2, HSD11B2,
RPA3, RPS5, SLC26A2, TSNAX, FKBP10, PDCD10, GMPR, PITPNC1, IL7R, CD320, SIRT5, RNASE6, LSM5, GJB1, COMMD8, TRAPPC2L, NDN, BIRC5, CDKN1B, PCK1, SLC25A15, LSM6, TMEM231, ATRAID, PLA2G4A,
ACP3, TBX2, CST7, ADD3, SLC22A4, ZFAND1, PPA2, ID1, ZDHHC4, SELENOP, FGFR3, FCGBP, MED28, ITGB3BP, RGS10, GSTO1, FAM171A1, ACOT13, PLK1, SMARCD3, ACAT2, LYRM1, SRP9, VTCN1, PCOLCE,
COG2, VRK1, CD9, GLRX5, ADIRF, ABCC4, TXNDC9, RPL26L1, LEFTY1, EEF1E1, PECR, NINJ2, CALR, PITX3, SLC44A4, MAP2K6, EVI2A, HTRA1, ALG6, SLC27A5, AGPAT1, F12, S100A12, NDUFB7, GMFG,
MAZ, SATB2, ADK, MYB, C1orf54, ATP6V0E2, KLRB1, GRB7, HMBS, IDI1, ABHD10, PSMB9, TCL1A, CCNA2, TMT1A, FGGY, ESR1, NDUFB5, FAM162A, CDC20, GZMK, XK, POMZP3, FOLR1, SLC15A2,
NDUFB6, HCRT, SIGIRR, CHPT1, DEFB1, ST6GAL1, COX7A2L, HBQ1, PDE9A, POLE2, SDHAF3, ARHGAP19, NDUFA7, NPM3, EPB42, HPF1, FXYD3, MAGEA12, MAD2L1, BANK1, OSBPL8, GTF2H5, NETO2, HMGB3, PEX2,
PDCD2, RPA2, CKS2, DRC9, ID4, VAMP5, C1D, CXCL14, IFT46, ANPEP, PRR15L, UBAC1, KLK3, UGT2B28, POLB, SNRPG, PRKAG1, ASF1A, INSIG1, CFB, NUDT1, CDCA4, FYB1, GCAT

Gene list: RPL15
ribosomal protein L15. Ribosomes, the organelles that catalyze protein synthesis, consist of a small 40S subunit and a large 60S subunit. Together these subunits are composed of 4 RNA species and approximately 80 structurally distinct proteins. This gene encodes a ribosomal protein that is a component of the 60S subunit. The protein belongs to the L15E family of ribosomal proteins. It is located in the cytoplasm. This gene shares sequence similarity with the yeast ribosomal protein YL10 gene. Although this gene has been referred to as RPL10, its official symbol is RPL15. This gene has been shown to be overexpressed in some esophageal tumors compared to normal matched tissues. Alternate splicing results in multiple transcript variants. As is typical for genes encoding ribosomal proteins, there are multiple processed pseudogenes of this gene dispersed through the genome. [provided by RefSeq, Nov 2011] (NCBI Entrez Gene Database, 6138)
Link: https://ncbi.nlm.nih.gov/gene/6138
